Gene set: CPC017 HEPG2 6H-piplartine-10.0
Species: Homo sapiens
Database: Enrichr library LINCS L1000 Chem Pert
Set type: genes differentially expressed after treatment with a drug or compound
Resource: https://clue.io/

Up-regulated or higher (97):
A4GALT, AAK1, AASS, ADH5, AMDHD2, AP1S1, APOE, ARID4B, ARL6IP1, ASRGL1, ATG9A, ATP8B2, BCLAF1, BSPRY, C11orf71, C1orf116, C5, CA4, CALCRL, CALM1, CCDC59, CCHCR1, CCKBR, CCL25, CCND2,
CCR9, CD44, CEP104, CHRNA2, COL2A1, CYLD, DICER1, DNTTIP2, DTL, EI24, ELAC2, ELF5, ETV2, FAM13B, FNDC3A, FOXC2, GABBR2, GABRG2, GJB3, GPR107, GRN, HDAC6, HEMK1, HLF, HLTF,
HNF4G, HSP90B1, HSPH1, IGHM, INKA2, IPO13, JPT2, KBTBD11, LOX, MARS1, MBNL1, NAP1L1, ODR4, OGT, OR10H2, P4HA2, PAGR1, PHGDH, PLCB3, POLR1HASP, PRAMEF11, PRCP, PRPSAP2, PTK2B, PYGL,
SMYD3, STX1A, SUV39H1, SZRD1, TAF1A, TAF1D, TCP10L3, TEAD3, TFPI, THAP12, UBQLN2, UTP14A, ZNF10, ZNF586, ZNF839, ZNF84, ZNF93, ZNHIT1, ZNRF4, ZP2, ZPBP, ZRSR2

Down-regulated or lower (37):
APC APOC1 APRT AREG ARHGAP25 ARHGAP33 ARID3B ARID5B ATF4 ATG3 ATXN10 CACNB1 CASP2 CBFA2T2 CDC20 CEBPE CLDN7 CNTNAP1 COL8A1 CPSF7 CRYZ CTTN CUL9 CYFIP2 DHRS2
ENPP4 FKBP4 GPAA1 GTF2IRD1 GTF3A HBB HBS1L ICAM3 PUM2 SMNDC1 SPAG7 TP53BP1
